Organism: Homo sapiens
Source: Enrichr library LINCS L1000 Chem Pert
Set type: genes differentially expressed after treatment with a drug or compound
Resource: https://clue.io/

Up-regulated or higher (57):
- CRISP3 (cysteine rich secretory protein 3)
- GZMK (granzyme K)
- GNL2 (G protein nucleolar 2)
- ZNF586 (zinc finger protein 586)
- BEX4 (brain expressed X-linked 4)
- KHSRP (KH-type splicing regulatory protein)
- DYNC2LI1 (dynein cytoplasmic 2 light intermediate chain 1)
- GOSR2 (golgi SNAP receptor complex member 2)
- ABCA2 (ATP binding cassette subfamily A member 2)
- CEP76 (centrosomal protein 76)
- GAS1 (growth arrest specific 1)
- GRM8 (glutamate metabotropic receptor 8)
- CYP2A7 (cytochrome P450 family 2 subfamily A member 7)
- DCTD (dCMP deaminase)
- DICER1 (dicer 1, ribonuclease III)
- HSPH1 (heat shock protein family H (Hsp110) member 1)
- STIMATE (STIM activating enhancer)
- ADH5 (alcohol dehydrogenase 5 (class III), chi polypeptide)
- RPP38 (ribonuclease P/MRP subunit p38)
- ARHGAP12 (Rho GTPase activating protein 12)
- CEACAM5 (CEA cell adhesion molecule 5)
- INF2 (inverted formin 2)
- CENPS (centromere protein S)
- TMEM258 (transmembrane protein 258)
- ARHGAP25 (Rho GTPase activating protein 25)
- SH3BP5 (SH3 domain binding protein 5)
- DNAJC15 (DnaJ heat shock protein family (Hsp40) member C15)
- ACSBG1 (acyl-CoA synthetase bubblegum family member 1)
- C10orf95 (chromosome 10 open reading frame 95)
- CA12 (carbonic anhydrase 12)
- DNPEP (aspartyl aminopeptidase)
- IGHM (immunoglobulin heavy constant mu)
- HSP90B1 (heat shock protein 90 beta family member 1)
- CLCNKB (chloride voltage-gated channel Kb)
- TDP2 (tyrosyl-DNA phosphodiesterase 2)
- DLK2 (delta like non-canonical Notch ligand 2)
- PTK2B (protein tyrosine kinase 2 beta)
- MPC2 (mitochondrial pyruvate carrier 2)
- ZBTB35 (zinc finger and BTB domain containing 35)
- NIPSNAP1 (nipsnap homolog 1)
- ALDOB (aldolase, fructose-bisphosphate B)
- BSPRY (B-box and SPRY domain containing)
- CEP57 (centrosomal protein 57)
- ARHGAP28 (Rho GTPase activating protein 28)
- EPS15 (epidermal growth factor receptor pathway substrate 15)
- MELK (maternal embryonic leucine zipper kinase)
- KRT4 (keratin 4)
- CETN1 (centrin 1)
- CLPX (caseinolytic mitochondrial matrix peptidase chaperone subunit X)
- AAGAB (alpha and gamma adaptin binding protein)
- TFDP2 (transcription factor Dp-2)
- ING1 (inhibitor of growth family member 1)
- FAIM (Fas apoptotic inhibitory molecule)
- NOTCH1 (notch receptor 1)
- PSMF1 (proteasome inhibitor subunit 1)
- AKR1B1 (aldo-keto reductase family 1 member B)
- ICA1 (islet cell autoantigen 1)

Down-regulated or lower (69):
H2BC8, ENPP1, FUBP1, TANC2, CUL9, ABCG1, GP2, UTP25, SGF29, MRPL19, DGCR6L, DEFB1, ZNF862, ALOX5AP, KIR3DL1, AICDA, DNTTIP2, LSM14A, TALDO1, CARMIL1, GCAT, AKR7A3, DDB2, ID4, CORO1A,
DDX10, AAK1, EIF2B3, HEY1, CDC14B, CALM1, GPRASP3, DTNA, HOXB8, HLA-DRA, EPHX2, RECK, NPRL3, ZNF83, KIAA0485, PLXDC1, LRP3, NRP2, ABCA6, STX1A, PLXNA1, ADRB3, ABCA5, TMEM230, ZNF821,
KLHL26, DNAH17, IREB2, ETAA1, EIF4B, NPR2, ANO10, CPNE6, GABBR2, ASCL1, TERF2IP, TRAPPC3, IGF1R, HAVCR1, ASAH1, ATP2B1, CDC25B, OGT, TMEM109

Gene list: CPC006 A673 6H-bo2 (inhibits rad51)-40.0
